A549 MEPREDNISONE 10UM 24H
Homo sapiens, Enrichr library Sciplex Drug Perturbation Signatures 2025

Set type: genes differentially expressed after treatment with a drug or compound
Resource: https://jaspar.elixir.no/

Up-regulated or higher (500):
PLPP1, STARD7, PSMD2, WDR62, EIF4G3, SLC35A4, KIF5B, PHPT1, ARHGAP35, ACOT7, ANKRD11, TAF15, PRKCA, BRCA1, PPY, ARL15, PLEKHA7, TUBA1B, AFG2A, PTMA, KPNB1, CKAP5, ANGPTL4, CD81, SMURF2,
PDXK, DHX33, SLC20A1, MGME1, MOB1A, DYNLL1, PSMD13, SETD5, USP21, RPL15, IPMK, MED25, TRAPPC10, HNRNPH1, TRIM66, RPL28, TAPT1, MSH6, NAGLU, LMAN2, PMS1, STX4, TBCD, AHCYL1, NUP58,
DHCR7, RIOX2, PDZD8, IRAK1, SBNO1, EPS8L2, IGHMBP2, MLEC, CYP24A1, ZC3H4, FLAD1, TOP6BL, DHX8, TMSB10, PLD3, PPIB, SMIM44, PDE4D, TANGO6, CDCA4, EIF4G2, EIF5, MAPK1, YWHAB, NT5C2,
SET, SMYD3, VPS29, TMBIM4, NCAPG2, ZRANB3, GLO1, PHB2, RPL18, GALNT2, IGF2R, RPS17, SKAP2, HOMER2, PPARG, CTNNA1, AKR1C3, MAVS, ANP32B, MGST1, EEF2, EPB41L4A, AHNAK2, ADAM9, GNPAT,
GGA2, OPN3, SHKBP1, URGCP, GNL2, PACSIN2, DUSP16, HMOX2, SPAG1, S100A10, RBBP7, RALGAPA2, DOCK4, KLHDC10, PEX13, TFG, PGRMC1, SRP72, GPATCH2, MRPS5, NIN, VCL, PITPNC1, LCOR, CCNL1,
RPS16, LAPTM4B, ZNF638, LRRFIP1, RPS6, MAP1B, UNKL, HNRNPUL1, PRKAR2A, EXOC4, ZFHX3, KIF18B, EMP2, FTO, LRRFIP2, SLC3A2, IQGAP2, IGF2BP1, DNMBP, ENO1, TNS4, LCMT1, SLC39A11, CPNE3, FAM193A,
QSER1, HGD, GPC6, ABTB3, BMPR1A, DIAPH2, MECP2, PTEN, INVS, CBFA2T2, EEA1, RPLP0, XPC, SYNGAP1, ARHGEF12, KAT6A, CUL3, SCAMP3, BTBD7, PYGB, SNRPC, BSG, ANXA8L1, ZFYVE16, PPP3CA,
HSP90AA1, GRAMD1A, SLC38A1, TMOD3, JAK1, CHML, RAD21, DNAJC7, KRT7, CELF1, DAG1, PROCR, S100A4, KTN1, SEMA3C, EIF2AK2, ATP10A, CCND3, LYRM7, IRF2BP2, TPX2, WDR5, ANKLE2, RPS12, RPL29,
MRTFA, ITPRIPL2, SLC7A5, GLIS3, ZNF281, RCCD1, IQGAP1, ANXA7, IPO5, COX6B1, FLNA, LLGL2, NUDT5, GOT2, CDC42SE2, PCDH9, KIAA0319L, TTBK2, ACTG1, ACTR2, CADM1, VIRMA, ATXN10, TBCE, NRCAM,
CKB, ZNF407, CCT2, RBM3, NT5DC2, UBAP1, ATP6V0E1, CHID1, MBD5, SEL1L, TNPO3, HAUS2, TLN1, PRKCI, BRK1, NSMCE1, GPS2, PAPOLA, MPG, HSP90AB1, TENT4B, MRPL13, PKM, TSC2, LARP4B,
ARL8B, POLE2, ARRB1, TIAL1, TPR, SRPK1, LNX1, HACD3, RCC1, ANXA1, CFAP44, PTPN1, ERCC8, KIF2A, AHNAK, SUPT6H, SBF2, KRT8, HPGD, HECTD4, KCTD1, RPS15, MKI67, TUT7, S100A6,
CPEB4, SERPINE1, GIT1, COX8A, ECPAS, MTIF2, VCP, NFE2L1, CDC123, VKORC1L1, SLC38A2, ANXA2, EIF3I, TTL, MAP4K5, GPD2, LUC7L3, PRDM4, NCAPD2, PIP5K1A, MZT2A, NRP2, CAMSAP2, DIAPH1, PCNA,
GALNT18, SSRP1, ACTR1A, TANC2, RPS2, CEMIP2, ENAH, RTN4, CDCA2, SEC62, DCBLD2, PIGL, BRMS1L, CYP20A1, GIPC1, HSP90B1, CCT7, BCL2L1, PPP1CC, KSR1, POTEF, LSG1, RMND5A, KIF14, FKBP3,
MYL6, ATXN2L, PEBP1, GTF3C1, OGA, PLAGL1, DNAH14, TELO2, ELOVL5, MSRB3, RACGAP1, HDAC4, KRT18, SIK3, HEATR1, HCFC1, TCF12, HIF1A, INF2, MARCKS, SYNE2, ACTN4, FTH1, MAP3K21, RPS27,
MEGF9, CALU, DNM2, PON2, EBF1, ZNF367, RDH11, POLR2L, PPP2R2A, MUSK, SMC3, FARP1, DDX6, CABIN1, TSC22D1, FLNB, JPT1, USP14, MARK2, MAP2K1, GGA3, HMGCS1, WNK1, CCT3, IL6ST,
BTBD10, UBXN4, PTPRK, NOLC1, KRT81, FBXO16, SLC38A9, POGZ, MYH9, TNS3, FAM133B, MARCHF7, CENPE, PRKD1, AKAP10, HSPD1, FKBP5, SLC10A7, TOP2A, NIPSNAP2, SHC1, TRAPPC1, SLF2, RASAL2, MAP3K20,
TMPO, RPS21, CLSTN1, HIPK2, AKIRIN1, TPM3, NINL, DNAJC22, KIAA1671, LAMB3, TFRC, CALR, CALM1, CLK3, SEPTIN7, RUNDC1, PFKFB3, BLTP3B, EPB41, PFN1, DIS3L, VPS25, FUS, KPNA2, PRRC2C,
NME4, ZNF609, DLG1, PLCE1, TNPO2, AKR1C2, RNF111, SRSF10, DENND1B, KYAT1, RSRC1, CTSD, ALDH3B1, HECTD1, FTL, PRMT1, TSR1, CCND1, LONP2, WAPL, FAM222B, ATP2A2, PIAS1, ABL1, SEPTIN9,
EIF5AL1, TBC1D8, WASF2, ABHD2, SLC2A1, ANP32A, UBLCP1, RUSC2, UBL4A, SLC71A2, ALDH3A1, SNRPB2, ACLY, PLXNC1, EWSR1, TIMM23, AKR1C1, DYRK1A, PAPPA, SFSWAP, NRG2, RPL23, HSF1, NME7, GOLGA3,
SIPA1L3, TGFBR1, SNRPB, SCN9A, LDHA, GAPDH, TRAM1, DCAF7, RNF220, MLPH, RTN3, ZMYND11, SPIDR, MBOAT7, FBXL20, SHANK2, PRDX4, RPLP1, SKA2, ATP5MC1, HEXB, CENPF, RBM15, KLHL5, PAPOLG

Down-regulated or lower (499):
ABCC1, ABCC2, ABCC3, ABI2, ABL2, ABTB2, ACACA, ACSL3, ADAM17, AGAP1, AGO3, AGR2, AHI1, AKR1B10, AKT3, ALDH1A1, ANAPC5, ANTXR1, ANXA13, ANXA4, AP2B1, APBB2, APP, APPBP2, ARB2A,
ARF4, ARFGEF1, ARFGEF2, ARHGAP18, ARHGAP26, ARID1A, ASH1L, ASPH, ATAD2B, ATE1, ATOSA, ATP2B1, ATP8B1, ATP9A, ATP9B, AVL9, AVPI1, AXL, BASP1, BAZ2B, BCAP31, BCAS1, BCLAF3, BFAR, BIRC6,
BMPR1B, BRD4, BRI3BP, C1RL, CA12, CACNA1D, CACNA2D1, CACNB2, CAMK2D, CAMK2G, CAPNS1, CARNMT1, CBFB, CCDC91, CCT5, CDC27, CDC42BPA, CDK6, CEACAM6, CEP112, CEP170, CEP350, CEP95, CERS6, CFDP1,
CFLAR, CHCHD3, CHD1L, CLASP2, CLU, CMIP, CMSS1, CNKSR3, CNNM2, CNTN1, CNTNAP3B, COA1, COL4A3, COL4A4, COMMD10, CP, CPNE4, CPNE8, CRADD, CRK, CRTC3, CSGALNACT1, CSNK1A1, CSNK2A2, CSTPP1,
CTBP2, CTNND1, CTSL, CUX1, DAPK1, DCAKD, DENND1A, DENND5B, DHX34, DHX36, DLGAP4, DMXL1, DNAJC1, DOCK5, DST, DUSP4, DUSP5, EDN1, EFCAB14, EFNA5, EFTUD2, EGLN1, EHBP1, EML4, EPB41L1,
EPS8, ERC2, ERMP1, ETNK1, EVA1C, EXOC5, EXT1, EZR, FA2H, FAF1, FAM107B, FAM13A, FAM234A, FCGBP, FGA, FGB, FGG, FHIT, FN1, FNBP4, FOSB, FOSL1, FOXK1, FOXO1, FOXP1,
FSD1L, FZR1, GABARAPL1, GABRB3, GART, GATAD2B, GCC2, GCLC, GDNF, GIGYF2, GLB1, GMDS, GNAQ, GNB5, GNPDA1, GPATCH8, GPBP1, GPCPD1, GPRC5A, GPRIN3, GRAMD1B, GSPT1, GSR, GULP1, H4C3,
HEATR5A, HERC4, HIBADH, HIP1, HJURP, HNRNPL, HS2ST1, IDH1, IGF2BP2, IGFBP3, IGSF1, IGSF11, IKBKB, IMMP2L, INO80, INTS10, INTS6, INTS8, IPO9, IRS2, ITFG1, ITFG2, ITGB1, JAK2, JMJD1C,
KANK1, KANSL1, KAT6B, KCNT2, KDELR1, KDM4C, KIAA0319, KIF13B, KIF21A, KIFC3, KLF3, KMT2E, KYNU, LAMB1, LEO1, LGR4, LHFPL2, LITAF, LMBR1, LPGAT1, LPP, LRP10, LTBR, LYN, MACROD2,
MACROH2A1, MAGI3, MAML3, MAP2K4, MAP3K2, MAP3K5, MAP7, MAPK1IP1L, MBNL1, MBTD1, MCU, MDM2, MED29, MEF2A, METTL16, MFHAS1, MIA2, MICU1, MINK1, MKLN1, MLLT10, MORF4L2, MOSMO, MPHOSPH9, MPP3,
MSI2, MTCL1, MTCL2, MTG2, MTHFD1L, MTMR9, MTOR, MTREX, MTUS1, MUC5AC, MUC5B, MYADM, MYO10, MYO15B, MYO18A, MYO1E, NBEA, NCOA2, NCOA3, NCOR1, NF1, NFAT5, NFE2L2, NFIA, NLGN4Y,
NLN, NPAS2, NPLOC4, NRG1, NSD1, NTAQ1, NTN4, NTRK3, NUAK1, NUMBL, OSBPL10, OSGIN2, P4HB, PALLD, PALS1, PARD3, PARD3B, PARK7, PATJ, PCNT, PCNX2, PCYOX1, PDE10A, PDE1C, PDE3A,
PDE4B, PDE7B, PDE8A, PDE8B, PDK4, PDLIM5, PDS5A, PER2, PEX14, PHF14, PHGDH, PHLPP2, PIBF1, PIGU, PIK3C2A, PIR, PKN2, PLCH1, PLEKHA1, PLEKHA5, PLEKHA6, PLOD1, PLOD2, PLS1, PM20D1,
POU2F1, PPHLN1, PPP1R9A, PPP2CB, PPP2R5C, PPP2R5E, PRKCSH, PRKRIP1, PRPF8, PRRC2B, PSMD11, PSMD12, PTER, PTGES3, PTGR1, PTMS, PTP4A2, PTPRJ, PTPRS, PUM2, QKI, R3HDM1, RAB10, RAB7A, RABGAP1,
RAI14, RAP1B, RAPGEF1, RAPH1, RB1, RBFOX3, RBM26, RBM39, RBM47, RBM6, REPS1, RERE, RHEB, RHPN2, RILPL1, RLF, RNF138, RNF216, RNF43, RORA, RPL13A, RPL23A, RPL37A, RPL8, RPS19,
RPS6KA3, RSF1, SAMD4B, SCAF1, SCAMP2, SCLT1, SCMH1, SEC11A, SEC23A, SEC31A, SEC61A1, SERINC5, SERPINA2, SETDB1, SEZ6L2, SFTPA2, SFXN5, SH3D19, SH3RF1, SH3RF2, SHLD1, SIRT1, SKIL, SLC12A2, SLC22A23,
SLC22A3, SLC23A1, SLC25A13, SLC25A2, SLC2A3, SLC35B4, SLC35F3, SLC6A6, SLCO3A1, SMOC1, SNX25, SOAT1, SOX4, SPATA7, SPATS2, SPG11, SPIRE1, SPRED1, SPRED2, SQSTM1, SRBD1, SRC, SREK1, SSR1, ST3GAL2,
ST6GAL2, STAT3, STK24, SVIL, SYT1, TACC1, TACC2, TADA2A, TAF3, TAOK1, TAOK3, TASOR2, TC2N, TCF7L2, TESC, THSD4, THSD7A, TIMP2, TM4SF1, TM4SF20, TM4SF4, TMCC1, TMEM165, TMEM214, TMEM245,
TMEM248, TMEM39A, TMEM87A, TMF1, TMTC2, TNKS2, TNRC18, TRAK1, TRAPPC9, TRPM7, TTC28, TTC7A, TUBD1, TUBGCP5, TUT4, TXNRD1, UBE2E1, UBE2E2, UBE2K, UBE2M, UBE3C, UBN1, UEVLD, USP33, UTP6,
VCAN, VDAC2, VEZT, VMP1, VPS35L, WASL, WDR20, WDR59, WDR70, WTAP, XRN2, XYLT2, YWHAZ, ZBTB35, ZBTB4, ZC3HAV1, ZCCHC7, ZFAND6, ZHX2, ZNF254, ZNF277, ZNF644, ZNF704, ZSWIM6
